Gene list: FLT1 knockdown 96h HCC515
Species: Homo sapiens
Database: Enrichr library L1000 Kinase and GPCR Perturbations
Set type: genes differentially expressed after knockdown, knockout, mutation or overexpression of the named gene
Resource: https://clue.io/

Up-regulated or higher (300):
CNKSR2, LHPP, SCRG1, XYLB, KIAA0408, DET1, RCAN3, KIAA0087, ZFPL1, CCDC40, DHRS3, GH2, RSBN1, TEP1, PRICKLE3, ZNF442, TNNI3K, SERGEF, POU1F1, GRIK2, NLGN1, MTNR1B, LOC441204, CD300C, DPYSL4,
GNL3LP1, CUX1, IKZF1, H4C13, PDC, HCG4, LOC257152, LOC284244, MTMR8, CABP2, CASP9, DRD3, MSH3, ERICH1, ZC3H3, ANKMY1, F2RL3, MECR, AVIL, ZNF771, TCAF1, EIF4G2, SIX5, NRF1, ZNF234,
PLCH1, SLC4A10, NUMA1, MROH9, MTHFR, MYO7B, TLX3, ADGRV1, DNAI7, GFER, SMIM2, HEXA-AS1, RAB9BP1, GDNF, IL17A, RUVBL1, AMOT, RNFT1, POU6F1, FAM20B, CALR, SRRT, NPPC, B4GALT6, CRYBB2P1,
IL12RB1, KCND1, SH2B2, ADGB, MCFD2, FSHB, NTRK3, B3GALT5, FAM86C1P, OR52A1, PURG, NUP50, FBXL18, TRIM33, TRAPPC9, CD151, XCR1, SLC6A20, POU3F4, HOOK2, NTN3, RRM2, CEP63, USP53, CDK13,
MMP20, ST3GAL5, ZNF268, PICALM, CHST8, CXCR5, TRPM1, HSPA9, TMEM212, LONRF3, ETV6, ADGRB3, MAGEB3, CMKLR1, LOC100130741, LAMA1, ZNF280D, VENTXP1, EIF3E, SRY, PRKRA, MRPL13, NKX2-8, ETV2, GTPBP1,
TBX10, CRYBA2, CHKA, GATB, RIN3, RNF31, ICAM3, FOXL1, KRTAP4-7, CDH4, LPA, TSHB, TMEM183A, CBARP, G3BP1, NPAS1, SH3BP2, RANBP1, OR12D2, CYB5R3, ZNF80, BCL2L10, PDX1, RREB1, CDC27,
DPF2, ADCY10, NXF1, LRAT, CNTRL, PCDHGA3, HMCES, GCNT2, SLITRK3, NEUROD2, VEZT, CHMP1B, SMG6, TPH1, FBXO42, CDH9, ARPC5L, ATG3, PLEKHH3, ZNF207, SBSPON, ZMYM4, KNL1, MRPS18C, TLL2,
GRM7, ZCCHC4, RGS12, AKAP5, FSCN2, NDST3, MINAR1, PPIEL, MOGAT2, ARNT, CYP19A1, ST20, IFNA2, CPLX2, ATP2B3, PTBP1, COPS8, ZNF174, PRKDC, BTC, NIN, AP4E1, LOC399904, SMARCC1, GLRX3,
TRMT44, TBX6, GNRH1, EXOSC10, ADRA1B, SPDEF, VIM, TTC21B, ANKS1B, ANKRD36BP2, ABRAXAS2, VAPA, SRP72, CRYGC, CCT5, FUBP1, HGC6.3, ARFGAP2, DOCK9, GADD45GIP1, GCKR, AOC4P, MICALL2, LHX5, SPAG11A,
UBE3B, BRSK2, TONSL, SCN7A, ITGB1, C2orf72, A4GALT, XPNPEP1, PAXBP1, SP2, SEC14L4, RARS2, TP53AIP1, ILF3, CORIN, PAPOLG, NOL7, KCNIP1, ATP1B4, GSC2, STAG3L4, SPATA6L, STAP2, CFAP70, BMP8B,
SLC49A3, PRKAG2, RAC2, TSR1, PSCA, SRRM1, JAK3, SLC27A3, ARMC8, NRXN1, STEAP1, RASGRF1, CLASP2, MCM3AP-AS1, RHOC, IQCK, HIF1A, PDGFB, SRSF1, GPATCH4, PHF24, CELSR1, LBX1, XRCC6, MFAP3,
KRT19P2, PCBD1, IFT52, ZBTB7A, KPNA1, MYEF2, LRRC37BP1, CRIP1, ARID1A, PIK3CB, FUT9, RYK, LOC400084, RAC1, CACNA1B, C2CD3, NRDE2, PPY2P, UBR5, CPLANE2, EFR3B, DNPH1, MC3R, PAX3, SETD2

Down-regulated or lower (300):
GRM8 CEP250 ZNF613 SYCP1 DDX4 TRAP1 DEPTOR PRPS1L1 FBXO40 GFM1 SLC35G2 SERPINB10 DRC4 TIMP3 KLHL35 RPL9 CAMKV CD63 ACRV1 INSL6 MTMR10 GJC2 ADARB2 OR10H2 TMPRSS4
ADAM20 G6PC2 CEMP1 CPA1 TBX4 NPC1 EFCC1 CDC45 GPR107 CDS2 PLEKHG6 RNF185 TRAIP SLC8A1 LTA AKAP4 ZNF79 TPRKB TCP11 KIR2DS2 CELA3B RBP3 CEP162 NPAP1 TPT1P8
TSBP1 ADAM30 KRT38 LOC441601 PLSCR2 TNP2 NUP214 CCZ1 PPARD KLRA1P ZNF814 PREX2 CHAT RND3 NPTX2 APOL5 ASIC4 CBLIF NCLN BMP10 BNC2 ZFP36L2 PSMD2 STK38 PDE6B
JOSD1 OR5I1 RORB FUT5 ALPG GPR75 RPL27 KIR2DS5 LIMK1 HHLA2 ARHGAP28 PCDH1 OR7A17 IHH CCDC51 RPL10L GNAT1 RAVER2 KIR3DL1 GON4L KYAT1 IL1RAPL2 CACNG5 SLC2A8 PAX9
CCDC87 MLYCD ZNF471 SIRT6 DYRK1B RPL17 NYX HLA-DOA SYNGR4 H1-3 ATF7IP LOC57399 CINP KIR2DS1 SLC38A1 MOS GML FOXE3 OR1E1 SLC38A7 CCS H4C6 FOXRED2 MYF6 PSORS1C1
BRD7P3 TPPP3 DOHH RPS6KA6 GRIK4 ZFHX2 LRTM1 GSTCD TMC7 SZT2 SOCS7 MTOR HSPB6 FGF6 DNAH2 ERP44 ZSCAN5A SQSTM1 H2AP BTRC ROBO4 LDHC GJA8 CHRM5 BFSP2
H4C1 CYLC2 AIPL1 GJB4 GDF9 ZHX3 PCDHB1 DGCR11 REXO4 FAM224A TULP2 SLC6A13 NPY2R SLC35C1 NDOR1 C3orf36 FOXN1 IFNA21 TAOK2 PACC1 RASSF8 ZNF286A ERCC6L NAA11 CHAC1
SLC19A4P GDF5 MAPK11 TRGV5 HOXD9 PRM1 NOCT CNNM2 HTR6 KIR2DL5A MLN WDR55 CYLC1 AURKC TAPT1 PIAS2 TAF6L FOXD1 CEACAM3 DMC1 CTNNA3 SURF1 PDIA2 MYOD1 IL36A
PAX7 TADA2A SLC39A2 PLA2G2F LDB3 CCIN MBL1P CNGB3 AMBRA1 PIDD1 RNF186 SDC1 PSG11 JPH2 BPY2 ZNF787 SCAMP5 NUDT7 PLCL1 CNNM1 H2AC4 OR3A1 ZBTB7C DERA DUS1L
NKX6-1 ZBTB22 ZCWPW1 PTPRS NR6A1 CRYBG2 OSBPL10 AGFG2 ZZEF1 CYP7B1 TPSD1 NECTIN1 KIR2DL2 HTR7P1 ODF1 CETN1 GP1BB DDX47 EGOT TRMO KCNQ1DN AQP2 PCDHA2 GSG1 ACTL7B
GOLGA1 SOX2 IL36R GGTLC2 KRT33B PRRG3 LYZL6 ST7L LY6G6E TOP3A POM121L9P SHCBP1L PRR34 GUCA1B INPP5K TRIP11 RERE KIR2DL1 MYH15 DOK3 SPACA1 PRKACG SHOX FGF16 OR1F1
PLEKHM1 H1-6 ZNF804A WDR25 CACNB1 PLIN2 HTR2C UBQLN3 CRABP1 COQ7 DLG4 PDE6G PRDM1 CLCN1 OR11A1 NPRL2 AKAP3 PDHA2 ACSBG2 N4BP2L2-IT2 SH3TC2 OPRL1 CATSPERZ C1orf105 LOC100131825
